# Increased/decreased drug resistance in Jurkat, Resveratrol 25 µM

Organism: Homo sapiens
Source: BioGRID ORCS
Library: Toronto Knockout version 3 (TKOv3) (CRISPRn, knockout, Cas9)
Format: Pool, positive and negative selection
Genes scored: 17821
Analysis: RANKS
Hit criterion: Score.3 (FDR) <= 0.05
Study: Benslimane Y (2020), PMID 32755594

KO of hit genes with a negative RANKS score sensitizes cells to resveratrol, KO of hit genes with a positive RANKS score increases resistance to resveratrol

Hits (1):
- RAN (RAN, member RAS oncogene family): RANKS score -5.3

Cells: Jurkat (T-lymphoblastic leukemia cell line)
Setup: Drug Exposure, 14 Days, Resveratrol 25 µM
Phenotype: response to chemicals
